Organism: Homo sapiens
Source: Harmonizome dataset CM4AI KOLF21J CRISPRi Gene Perturbation Atlas
Set type: gene perturbation
Association: gene-gene perturbation associations by differential expression of gene A following perturbation of gene B
Measurement: gene expression by RNA-seq

Increased expression (239):
PVRIG, ZNF662, PCDHB6, PKP1, CCNB3, TBX15, PERM1, CCL5, WT1, GJB3, HBA1, FGL2, MAGEA2, USH1G, NRN1, PLVAP, TSSK4, TMPRSS11A, DNAJC5G, SLC6A4, TREM1, ADGRE3, PLIN1, MSC, DIRAS3,
TAL2, PRSS21, PODN, FAM81B, CYP4B1, NR2F2, CD3E, R3HDML, PRG2, VPREB3, ICAM2, KCNU1, ITIH3, SLC23A3, TNIP3, OR1L6, MS4A15, SHISA7, KCNE1, COPZ2, BHMT2, LGALS4, RPEL1, NLRP3, LRTM3,
HTD2, ALDOB, BGN, ZAR1, AVPR1B, TYROBP, ACER1, ASB11, PLCZ1, SLC2A2, PLAAT4, AJM1, DRC5, TEKTL1, DNAAF19, FAM240A, DUSP13B, C1orf232, EZHIP, CFAP299, TEX46, VXN, LMNTD2, TMPRSS7, SLC25A2,
SLAMF1, SCRT1, CYP3A4, ULBP1, NR1I3, DAO, PCDHB10, RAB44, OR2A5, OR2A1, TBX3, KLRF1, GPR37L1, HNF1B, LTB, PXDC1, FRK, STARD6, SAMD11, C7, PLB1, MYOT, DNAI2, KCNC2, MEFV,
IL36R, MAB21L2, TRIM55, ODF4, C22orf42, DSC1, COMP, TEX19, SLC6A17, CALHM1, EMX2, CPO, ERMN, KRT3, ZSCAN4, APLNR, MRLN, RETNLB, CTAGE9, TPSG1, CHI3L1, CYP26B1, NXF2B, RBBP8NL, PCDHAC2,
ADCY4, MEPE, ETV3L, PLA2G5, CNGB1, FCER1A, MOS, SH2D1B, SEL1L2, PROK1, TMPRSS4, CHIT1, OXGR1, TG, TH, ANKRD53, PSG9, PSG8, OR52N1, FIGLA, PPP1R3A, EPO, IL37, SLC34A1, KCNK16,
MT1M, GLT6D1, KCNJ15, ANKRD1, ANKRD2, GABRG1, GRAP2, SKOR2, SH2D1A, LRRC31, MAGEA12, ANKRD31, ECM1, AGR2, IL17B, DMBT1, CALML6, RP1, NAV3, BRINP3, NOX3, B3GAT2, MCUR1, NFE2, EIF2B3,
WDR7, TRPM3, ABCB6, UBQLN4, ZFP30, ANKRD13A, ADRA1D, POLR3B, SLFN5, NR5A2, OBSCN, HAUS6, NXT1, VPS53, HMGCS1, LIPH, RAMP3, KLK6, PXMP2, AASDH, CEP350, ALPK2, LTBP3, PRKAG2, DUSP19,
GPD1L, DNAH2, SLC6A20, MTX2, CHFR, ZNF100, MYOCOS, CAMK4, GRM5, SAMM50, L2HGDH, UTP11, NENF, ZDHHC7, TRPC7, ABI3, POU2F3, TBC1D2B, VAV2, TTC1, RAB31, VSNL1, ANKRD18A, COL10A1, PAN3,
GNAO1, OTX2, ZNF665, LMCD1, PCBD1, LAMP2, ACSM3, EDEM2, PIK3R5, IBTK, MRAS, PRKCB, MRPS10, ICE1

Decreased expression (130):
IQCN, FGF4, GRM2, NRGN, TMEM215, PPP1R3G, EIF3CL, ANKRD7, SERPIND1, MPZL2, DYDC1, ATIC, EXTL1, MYH6, MRPL28, TMEM225B, ZNF222, LPIN3, CSAG3, PRG4, GLIPR1L2, C10orf67, IGFL3, NXPH4, TCL1B,
FABP6, ZNF324B, UBQLNL, RNF207, OAZ3, P2RX3, SLC6A12, ERICH6B, AMH, NT5C1B, TMEM255A, PLCD4, GLIPR1, MIEF2, FSTL3, ZNF70, PTX3, NEIL2, KHDC4, C1QL1, FCSK, TBPL1, TENM2, NSD1, RBIS,
RALGAPA1, GOLT1A, TAFA4, PHF12, TMEM61, AGBL1, DNAJA2, SPDYE5, SLC16A7, KLHL2, CPQ, ECHDC1, OTUB1, TMC3, PCDHA11, EOLA1, TNNI3, KDELR3, KCNK17, OST4, HMGB2, C6orf118, ZBTB49, OMG, ASB8,
SPAG4, SPIB, FBXL4, HSPA4, GALNT17, ENO4, SERTAD4, ERCC8, GAREM2, CCNJL, MCU, CD200R1, HCN2, PSPN, TSPAN10, RPLP1, WDR75, ADCY6, ATP5MC3, RBM33, MBOAT1, CFAP54, KDM5A, CRIP2, RCAN2,
ERI3, ENOX2, NHERF2, NUDCD2, GRK4, FDPS, RBM27, DCAF4, KRT10, HSBP1, RBPJL, CATSPER4, NT5DC1, REEP4, DTD1, NEBL, FAM53A, ZMIZ1, R3HDM2, UNC5C, PSRC1, SHFL, TOMM20, PEX19, ISY1,
FBF1, NTMT1, PPP3R1, ELF2, STMP1

Gene set: ENTPD8
ectonucleoside triphosphate diphosphohydrolase 8 (NCBI Entrez Gene Database, 377841)
